PD 160170
Homo sapiens, Harmonizome dataset DeepCoverMOA Drug Mechanisms of Action

Link: https://pubchem.ncbi.nlm.nih.gov/compound/9820766
Set type: drug perturbation
Association: gene-small molecule associations by differential expression of gene following small molecule perturbation
Measurement: protein expression by mass spectrometry

High expression (98):
- HMOX1 (heme oxygenase 1)
- CELSR3 (cadherin EGF LAG seven-pass G-type receptor 3)
- CYP4F11 (cytochrome P450 family 4 subfamily F member 11)
- GRHL1 (grainyhead like transcription factor 1)
- NQO1 (NAD(P)H quinone dehydrogenase 1)
- GCLM (glutamate-cysteine ligase modifier subunit)
- PRAME (PRAME nuclear receptor transcriptional regulator)
- PITPNM1 (phosphatidylinositol transfer protein membrane associated 1)
- SRXN1 (sulfiredoxin 1)
- WSB2 (WD repeat and SOCS box containing 2)
- GDF15 (growth differentiation factor 15)
- GCLC (glutamate-cysteine ligase catalytic subunit)
- FAM110C (family with sequence similarity 110 member C)
- DNAJB4 (DnaJ heat shock protein family (Hsp40) member B4)
- KANK3 (KN motif and ankyrin repeat domains 3)
- FNTA (farnesyltransferase, CAAX box, subunit alpha)
- PIR (pirin)
- XRCC5 (X-ray repair cross complementing 5)
- SLC43A2 (solute carrier family 43 member 2)
- ABCB6 (ATP binding cassette subfamily B member 6 (LAN blood group))
- CARD8 (caspase recruitment domain family member 8)
- PRRC1 (proline rich coiled-coil 1)
- ABHD4 (abhydrolase domain containing 4, N-acyl phospholipase B)
- ALAS1 (5'-aminolevulinate synthase 1)
- CBR3 (carbonyl reductase 3)
- PRKAG2 (protein kinase AMP-activated non-catalytic subunit gamma 2)
- SLC7A11 (solute carrier family 7 member 11)
- PDE9A (phosphodiesterase 9A)
- GPANK1 (G-patch domain and ankyrin repeats 1)
- PLCB1 (phospholipase C beta 1)
- BLOC1S6 (biogenesis of lysosomal organelles complex 1 subunit 6)
- SQSTM1 (sequestosome 1)
- ANTKMT (adenine nucleotide translocase lysine methyltransferase)
- C11orf68 (chromosome 11 open reading frame 68)
- PSMB3 (proteasome 20S subunit beta 3)
- GSR (glutathione-disulfide reductase)
- YPEL5 (yippee like 5)
- ADCK1 (aarF domain containing kinase 1)
- GPAT3 (glycerol-3-phosphate acyltransferase 3)
- DKK1 (dickkopf Wnt signaling pathway inhibitor 1)
- NIBAN1 (niban apoptosis regulator 1)
- THAP11 (THAP domain containing 11)
- ARF3 (ARF GTPase 3)
- RPP14 (ribonuclease P/MRP subunit p14)
- VTN (vitronectin)
- STEAP2 (STEAP2 metalloreductase)
- GLRX2 (glutaredoxin 2)
- ITPKC (inositol-trisphosphate 3-kinase C)
- CBR1 (carbonyl reductase 1)
- TXNRD1 (thioredoxin reductase 1)
- BLVRB (biliverdin reductase B)
- FBXO17 (F-box protein 17)
- SFXN5 (sideroflexin 5)
- PIGH (phosphatidylinositol glycan anchor biosynthesis class H)
- LRP10 (LDL receptor related protein 10)
- SLC33A1 (solute carrier family 33 member 1)
- MCTS2 (MCTS family member 2)
- KLC1 (kinesin light chain 1)
- CEBPZOS (CEBPZ opposite strand)
- DFFB (DNA fragmentation factor subunit beta)
- RNASE4 (ribonuclease A family member 4)
- MT-ND1 (mitochondrially encoded NADH dehydrogenase 1)
- TSPYL2 (TSPY like 2)
- EPHX1 (epoxide hydrolase 1)
- FBXO22 (F-box protein 22)
- AREG (amphiregulin)
- RAP2C (RAP2C, member of RAS oncogene family)
- AIFM2 (AIF family member 2, ferroptosis suppressor)
- ALDH3A2 (aldehyde dehydrogenase 3 family member A2)
- BRK1 (BRICK1 subunit of SCAR/WAVE actin nucleating complex)
- LAMP2 (lysosome associated membrane protein 2)
- DCUN1D1 (defective in cullin neddylation 1 domain containing 1)
- ARF4 (ARF GTPase 4)
- MGST1 (microsomal glutathione S-transferase 1)
- HACD3 (3-hydroxyacyl-CoA dehydratase 3)
- TET2 (tet methylcytosine dioxygenase 2)
- NEDD4 (NEDD4 E3 ubiquitin protein ligase)
- MFHAS1 (multifunctional ROCO family signaling regulator 1)
- RBP7 (retinol binding protein 7)
- SFXN4 (sideroflexin 4)
- DST (dystonin)
- PGAP4 (post-GPI attachment to proteins GalNAc transferase 4)
- NR1H2 (nuclear receptor subfamily 1 group H member 2)
- ICAM5 (intercellular adhesion molecule 5)
- STK40 (serine/threonine kinase 40)
- CPPED1 (calcineurin like phosphoesterase domain containing 1)
- RRAGC (Ras related GTP binding C)
- NFIA (nuclear factor I A)
- RFFL (ring finger and FYVE like domain containing E3 ubiquitin protein ligase)
- THSD4 (thrombospondin type 1 domain containing 4)
- CHMP5 (charged multivesicular body protein 5)
- EOGT (EGF domain specific O-linked N-acetylglucosamine transferase)
- MAGEA12 (MAGE family member A12)
- SMAD3 (SMAD family member 3)
- CLU (clusterin)
- C6orf47 (chromosome 6 open reading frame 47)
- HLA-F (major histocompatibility complex, class I, F)
- AGPAT2 (1-acylglycerol-3-phosphate O-acyltransferase 2)

Low expression (99):
- EIF3C (eukaryotic translation initiation factor 3 subunit C)
- DBNL (drebrin like)
- SMO (smoothened, frizzled class receptor)
- ALG10B (ALG10 alpha-1,2-glucosyltransferase B)
- EED (embryonic ectoderm development)
- ATM (ATM serine/threonine kinase)
- THAP9 (THAP domain containing 9)
- TAF10 (TATA-box binding protein associated factor 10)
- KDM5B (lysine demethylase 5B)
- PLIN2 (perilipin 2)
- PNKD (PNKD metallo-beta-lactamase domain containing)
- TMSB10 (thymosin beta 10)
- MTFR1L (mitochondrial fission regulator 1 like)
- MPHOSPH9 (M-phase phosphoprotein 9)
- H2BC26 (H2B clustered histone 26)
- NCAPH2 (non-SMC condensin II complex subunit H2)
- DDIT4 (DNA damage inducible transcript 4)
- DTWD2 (DTW motif tRNA-uridine aminocarboxypropyltransferase 2)
- MYZAP (myocardial zonula adherens protein)
- RBMXL2 (RBMX like 2)
- ARG2 (arginase 2)
- GABPB1 (GA binding protein transcription factor subunit beta 1)
- PRF1 (perforin 1)
- DDN (dendrin)
- ARHGAP22 (Rho GTPase activating protein 22)
- VGLL4 (vestigial like family member 4)
- CUX1 (cut like homeobox 1)
- ADAT2 (adenosine deaminase tRNA specific 2)
- SLC39A7 (solute carrier family 39 member 7)
- BHLHE40 (basic helix-loop-helix family member e40)
- CCDC112 (coiled-coil domain containing 112)
- ZNF608 (zinc finger protein 608)
- SOX4 (SRY-box transcription factor 4)
- AXIN2 (axin 2)
- TTC3 (tetratricopeptide repeat domain 3)
- TSNARE1 (t-SNARE domain containing 1)
- SF3B6 (splicing factor 3b subunit 6)
- TMEM200A (transmembrane protein 200A)
- ZSCAN26 (zinc finger and SCAN domain containing 26)
- MLLT6 (MLLT6, PHD finger containing)
- BCAM (basal cell adhesion molecule (Lutheran blood group))
- SELENOW (selenoprotein W)
- EEF1AKMT2 (EEF1A lysine methyltransferase 2)
- RNASET2 (ribonuclease T2)
- TACSTD2 (tumor associated calcium signal transducer 2)
- COA7 (cytochrome c oxidase assembly factor 7)
- PDZD11 (PDZ domain containing 11)
- EIF4EBP2 (eukaryotic translation initiation factor 4E binding protein 2)
- ANKRD12 (ankyrin repeat domain 12)
- WNK2 (WNK lysine deficient protein kinase 2)
- GEMIN7 (gem nuclear organelle associated protein 7)
- VWA1 (von Willebrand factor A domain containing 1)
- PXYLP1 (2-phosphoxylose phosphatase 1)
- CRIP2 (cysteine rich protein 2)
- TNS4 (tensin 4)
- SELENOF (selenoprotein F)
- IFT22 (intraflagellar transport 22)
- CDKN1C (cyclin dependent kinase inhibitor 1C)
- ZNF775 (zinc finger protein 775)
- COA6 (cytochrome c oxidase assembly factor 6)
- PLOD2 (procollagen-lysine,2-oxoglutarate 5-dioxygenase 2)
- LTBP3 (latent transforming growth factor beta binding protein 3)
- ANKRD22 (ankyrin repeat domain 22)
- TAF4B (TATA-box binding protein associated factor 4b)
- NCKAP5L (NCK associated protein 5 like)
- S100A5 (S100 calcium binding protein A5)
- SPTA1 (spectrin alpha, erythrocytic 1)
- CPA4 (carboxypeptidase A4)
- S100A14 (S100 calcium binding protein A14)
- AHR (aryl hydrocarbon receptor)
- CLTA (clathrin light chain A)
- RNF126 (ring finger protein 126)
- MT1E (metallothionein 1E)
- ZNF397 (zinc finger protein 397)
- MRPS24 (mitochondrial ribosomal protein S24)
- YAP1 (Yes1 associated transcriptional regulator)
- PYM1 (PYM1 exon junction complex associated factor)
- DEPDC5 (DEP domain containing 5, GATOR1 subcomplex subunit)
- TDRD9 (tudor domain containing 9)
- LCORL (ligand dependent nuclear receptor corepressor like)
- C9orf40 (chromosome 9 open reading frame 40)
- FAM117B (family with sequence similarity 117 member B)
- HYCC2 (hyccin PI4KA lipid kinase complex subunit 2)
- CRIP1 (cysteine rich protein 1)
- RNF185 (ring finger protein 185)
- SELENOS (selenoprotein S)
- F3 (coagulation factor III, tissue factor)
- NRIP1 (nuclear receptor interacting protein 1)
- STING1 (stimulator of interferon response cGAMP interactor 1)
- FURIN (furin, paired basic amino acid cleaving enzyme)
- PDRG1 (p53 and DNA damage regulated 1)
- CDCA3 (cell division cycle associated 3)
- LRRC7 (leucine rich repeat containing 7)
- UNC80 (unc-80 subunit of NALCN channel complex)
- DAP (death associated protein)
- SYTL2 (synaptotagmin like 2)
- MOSPD3 (motile sperm domain containing 3)
- TIPIN (TIMELESS interacting protein)
- DEGS1 (delta 4-desaturase, sphingolipid 1)
